Gene set: CPC006 EFO27 6H-trichostatin a-10.0
Species: Homo sapiens
Database: Enrichr library LINCS L1000 Chem Pert
Set type: genes differentially expressed after treatment with a drug or compound
Resource: https://clue.io/

Up-regulated or higher (101):
- ABR (ABR activator of RhoGEF and GTPase)
- ACKR4 (atypical chemokine receptor 4)
- ACOX1 (acyl-CoA oxidase 1)
- AKAP17A (A-kinase anchoring protein 17A)
- AKR1C2 (aldo-keto reductase family 1 member C2)
- ALDOA (aldolase, fructose-bisphosphate A)
- ALMS1 (ALMS1 centrosome and basal body associated protein)
- APOE (apolipoprotein E)
- AQP4 (aquaporin 4)
- ARHGAP28 (Rho GTPase activating protein 28)
- ATP6V0A2 (ATPase H+ transporting V0 subunit a2)
- ATP6V1D (ATPase H+ transporting V1 subunit D)
- BAP1 (BRCA1 associated deubiquitinase 1)
- BAX (BCL2 associated X, apoptosis regulator)
- BBIP1 (BBSome interacting protein 1)
- BNC2 (basonuclin zinc finger protein 2)
- BNIP3 (BCL2 interacting protein 3)
- BTF3P11 (basic transcription factor 3 pseudogene 11)
- C5 (complement C5)
- CA12 (carbonic anhydrase 12)
- CACNA1D (calcium voltage-gated channel subunit alpha1 D)
- CAPN9 (calpain 9)
- CASKIN2 (CASK interacting protein 2)
- CASQ2 (calsequestrin 2)
- CCDC144A (coiled-coil domain containing 144A)
- CCNA1 (cyclin A1)
- CCND2 (cyclin D2)
- CD3E (CD3 epsilon subunit of T-cell receptor complex)
- CD4 (CD4 molecule)
- CD93 (CD93 molecule)
- CLEC1B (C-type lectin domain family 1 member B)
- COL18A1 (collagen type XVIII alpha 1 chain)
- COL1A1 (collagen type I alpha 1 chain)
- COPZ2 (coat protein complex I subunit zeta 2)
- CYP11A1 (cytochrome P450 family 11 subfamily A member 1)
- DICER1 (dicer 1, ribonuclease III)
- DIMT1 (DIM1 rRNA methyltransferase and ribosome maturation factor)
- DNAH3 (dynein axonemal heavy chain 3)
- DNMT3L (DNA methyltransferase 3 like)
- DR1 (down-regulator of transcription 1)
- DSG2 (desmoglein 2)
- EDA (ectodysplasin A)
- EI24 (EI24 autophagy associated transmembrane protein)
- EID1 (EP300 interacting inhibitor of differentiation 1)
- EPHA3 (EPH receptor A3)
- FBXO24 (F-box protein 24)
- FOXC2 (forkhead box C2)
- FRMPD1 (FERM and PDZ domain containing 1)
- FZD9 (frizzled class receptor 9)
- GADD45A (growth arrest and DNA damage inducible alpha)
- GALC (galactosylceramidase)
- GALR2 (galanin receptor 2)
- GHR (growth hormone receptor)
- GINS3 (GINS complex subunit 3)
- GOLGA1 (golgin A1)
- GSTM1 (glutathione S-transferase mu 1)
- HERC6 (HECT and RLD domain containing E3 ubiquitin protein ligase family member 6)
- HSBP1 (heat shock factor binding protein 1)
- HSPA1L (heat shock protein family A (Hsp70) member 1 like)
- HSPH1 (heat shock protein family H (Hsp110) member 1)
- IDE (insulin degrading enzyme)
- IGHM (immunoglobulin heavy constant mu)
- IL22RA1 (interleukin 22 receptor subunit alpha 1)
- IMPDH1 (inosine monophosphate dehydrogenase 1)
- ITFG1 (integrin alpha FG-GAP repeat containing 1)
- ITGA8 (integrin subunit alpha 8)
- KCNA3 (potassium voltage-gated channel subfamily A member 3)
- KCNQ1 (potassium voltage-gated channel subfamily Q member 1)
- KCTD14 (potassium channel tetramerization domain containing 14)
- KIF18B (kinesin family member 18B)
- LAMB4 (laminin subunit beta 4)
- MAP3K4 (mitogen-activated protein kinase kinase kinase 4)
- MELK (maternal embryonic leucine zipper kinase)
- NAXD (NAD(P)HX dehydratase)
- NFIB (nuclear factor I B)
- OPRM1 (opioid receptor mu 1)
- PIN1P1 (peptidylprolyl cis/trans isomerase, NIMA-interacting 1 pseudogene 1)
- PLS1 (plastin 1)
- PLXNA1 (plexin A1)
- PRX (periaxin)
- PTPRC (protein tyrosine phosphatase receptor type C)
- RASA1 (RAS p21 protein activator 1)
- RFPL2 (ret finger protein like 2)
- RFX1 (regulatory factor X1)
- RGS5 (regulator of G protein signaling 5)
- RIPOR1 (RHO family interacting cell polarization regulator 1)
- SIRT3 (sirtuin 3)
- SLC26A1 (solute carrier family 26 member 1)
- SLC29A1 (solute carrier family 29 member 1 (Augustine blood group))
- SMYD3 (SET and MYND domain containing 3)
- TAF7L (TATA-box binding protein associated factor 7 like)
- TAF9B (TATA-box binding protein associated factor 9b)
- TBC1D1 (TBC1 domain family member 1)
- TCP10L3 (t-complex 10 like 3 (pseudogene))
- TMT1A (thiol methyltransferase 1A)
- VCAM1 (vascular cell adhesion molecule 1)
- WASHC3 (WASH complex subunit 3)
- ZC3H7B (zinc finger CCCH-type containing 7B)
- ZKSCAN4 (zinc finger with KRAB and SCAN domains 4)
- ZNF586 (zinc finger protein 586)
- ZNF593 (zinc finger protein 593)

Down-regulated or lower (98):
- ARPC2 (actin related protein 2/3 complex subunit 2)
- CALY (calcyon neuron specific vesicular protein)
- CDC42 (cell division cycle 42)
- ILK (integrin linked kinase)
- NALF2 (NALCN channel auxiliary factor 2)
- AMACR (alpha-methylacyl-CoA racemase)
- CRYZ (crystallin zeta)
- MFSD1 (major facilitator superfamily domain containing 1)
- DOK4 (docking protein 4)
- FBXO11 (F-box protein 11)
- CXCR4 (C-X-C motif chemokine receptor 4)
- DOCK9 (dedicator of cytokinesis 9)
- LAX1 (lymphocyte transmembrane adaptor 1)
- ACVR1 (activin A receptor type 1)
- JADE2 (jade family PHD finger 2)
- BHLHE40 (basic helix-loop-helix family member e40)
- CCL5 (C-C motif chemokine ligand 5)
- ASGR1 (asialoglycoprotein receptor 1)
- ATP6V0C (ATPase H+ transporting V0 subunit c)
- AP1M2 (adaptor related protein complex 1 subunit mu 2)
- RFX5 (regulatory factor X5)
- ARHGAP25 (Rho GTPase activating protein 25)
- JMJD6 (jumonji domain containing 6, arginine demethylase and lysine hydroxylase)
- DMAC2L (distal membrane arm assembly component 2 like)
- RBM12B (RNA binding motif protein 12B)
- SMNDC1 (survival motor neuron domain containing 1)
- CD28 (CD28 molecule)
- MST1R (macrophage stimulating 1 receptor)
- IL4R (interleukin 4 receptor)
- HLA-DQB1 (major histocompatibility complex, class II, DQ beta 1)
- API5 (apoptosis inhibitor 5)
- OGT (O-linked N-acetylglucosamine (GlcNAc) transferase)
- CHRNG (cholinergic receptor nicotinic gamma subunit)
- TMPRSS3 (transmembrane serine protease 3)
- EIF4E2 (eukaryotic translation initiation factor 4E family member 2)
- ATP6V1C1 (ATPase H+ transporting V1 subunit C1)
- FERMT2 (FERM domain containing kindlin 2)
- AKR1C1 (aldo-keto reductase family 1 member C1)
- AOX1 (aldehyde oxidase 1)
- MOG (myelin oligodendrocyte glycoprotein)
- ASMT (acetylserotonin O-methyltransferase)
- EPS8 (EGFR pathway substrate 8, signaling adaptor)
- GET1 (guided entry of tail-anchored proteins factor 1)
- BTK (Bruton tyrosine kinase)
- ADM (adrenomedullin)
- ATP9A (ATPase phospholipid transporting 9A)
- BABAM2 (BRISC and BRCA1 A complex member 2)
- MYO15B (myosin XVB)
- QTMAN (queuosine-tRNA mannosyltransferase)
- DAXX (death domain associated protein)
- PGRMC1 (progesterone receptor membrane component 1)
- FMO2 (flavin containing dimethylaniline monoxygenase 2)
- AKAP13 (A-kinase anchoring protein 13)
- ATP6V0A4 (ATPase H+ transporting V0 subunit a4)
- COL10A1 (collagen type X alpha 1 chain)
- COMT (catechol-O-methyltransferase)
- LRP3 (LDL receptor related protein 3)
- MVB12B (multivesicular body subunit 12B)
- CCHCR1 (coiled-coil alpha-helical rod protein 1)
- DUX1 (double homeobox 1)
- EIF1AX (eukaryotic translation initiation factor 1A X-linked)
- CTTN (cortactin)
- ACSBG1 (acyl-CoA synthetase bubblegum family member 1)
- P2RY13 (purinergic receptor P2Y13)
- CCDC106 (coiled-coil domain containing 106)
- ZNF10 (zinc finger protein 10)
- CTRL (chymotrypsin like)
- FAM149B1 (family with sequence similarity 149 member B1)
- RAC2 (Rac family small GTPase 2)
- ADAM11 (ADAM metallopeptidase domain 11)
- NPRL2 (NPR2 like, GATOR1 complex subunit)
- CROCC (ciliary rootlet coiled-coil, rootletin)
- CLASP2 (cytoplasmic linker associated protein 2)
- ARSL (arylsulfatase L)
- KIF2C (kinesin family member 2C)
- TCERG1 (transcription elongation regulator 1)
- SEC61A2 (SEC61 translocon subunit alpha 2)
- RAB3GAP1 (RAB3 GTPase activating protein catalytic subunit 1)
- GOLGA2 (golgin A2)
- MRPL20 (mitochondrial ribosomal protein L20)
- RBM6 (RNA binding motif protein 6)
- NPBWR2 (neuropeptides B and W receptor 2)
- FOXI1 (forkhead box I1)
- CCDC93 (CCC complex scaffolding subunit CCDC93)
- HFE (homeostatic iron regulator)
- DCAF8 (DDB1 and CUL4 associated factor 8)
- FAM13A (family with sequence similarity 13 member A)
- JPT2 (Jupiter microtubule associated homolog 2)
- ATP5PO (ATP synthase peripheral stalk subunit OSCP)
- CSPG5 (chondroitin sulfate proteoglycan 5)
- ALOX5AP (arachidonate 5-lipoxygenase activating protein)
- PMP22 (peripheral myelin protein 22)
- CYP2A7P1 (cytochrome P450 family 2 subfamily A member 7 pseudogene 1)
- METRN (meteorin, glial cell differentiation regulator)
- IL13RA1 (interleukin 13 receptor subunit alpha 1)
- ACOT7 (acyl-CoA thioesterase 7)
- BCR (BCR activator of RhoGEF and GTPase)
- SH3BP5 (SH3 domain binding protein 5)
